Methyl aminolevulinate (hydrochloride)_AsPC-1
Homo sapiens, Harmonizome dataset Tahoe Therapeutics Tahoe 100M Perturbation Atlas

Methyl aminolevulinate (hydrochloride) perturbation in AsPC-1 cell line (Tahoe Therapeutics)

Set type: drug perturbation
Association: gene-drug perturbation associations by differential expression of gene following drug perturbation
Measurement: gene expression by RNA-seq

Increased expression (100):
FTH1 BHLHE40 ERRFI1 MBOAT2 BAIAP2L1 TSC22D2 ERO1A SPAG9 BZW1 SEMA3B FAM13A GRB10 IGFBP3 ZNF292 FXR1 NDRG1 VEGFA TNFRSF6B NUP58 CSTB PPDPF MXD1 ADM LMTK2 NPTN
DDIT4 QKI USP3 SEC24A NR4A1 HILPDA AKAP12 RNF145 CCNL1 ATP2B4 RPS2 ANXA5 SF3B1 CRY1 RAB6A RPS6 PPARD DUSP12 AFTPH PSMD14 ANXA1 RABGEF1 KCMF1 DPM1 AHDC1
NAMPT UBA6 RCOR1 ABTB2 PNPLA8 RBPJ TPD52 NR1D1 ARRDC3 RPS7 MED26 SULF2 GRID1 ZFP36 NR4A2 NECTIN2 MEF2A ARF4 RYBP UBE2B CNOT4 MXI1 TRA2A RNASEH2A MACO1
FAM13B CASC3 PPP2R2A FGFR1 RNF38 FSD1L DYRK1A HPCAL1 LUC7L3 OXSR1 ITPR3 ANKRD37 CSNK1G3 DMXL1 SREBF2 BTG1 HDAC3 CRKL SSBP2 PRKCI CRYBG2 ANKMY2 PPP1R2 RPS26 HELZ

Decreased expression (100):
UBC, TMSB10, VIM, ITGA2, AHNAK, FLNB, ASPH, EGFR, ARPC1B, TXNRD1, LAMB3, EFNA5, RPS27A, DOCK5, GPRC5A, TM4SF1, SMAD3, GREB1L, ARL6IP1, SDC4, PCBP2, APLP2, MCL1, HSPA5, LMO7,
MAML2, EMP1, LDHA, ACTG1, YWHAZ, SKAP2, DDX60L, KRT8, ANTXR2, CTNNA1, PERP, GAPDH, HMGA2, RABGAP1L, ARPC1A, MUC17, ASAP1, RPL23, PSD3, TRRAP, S100A6, SLC38A2, HSP90AB1, F3, NPSR1,
AGAP1, ACTN4, SLC35F3, ENO1, ASAP2, TPM4, EHBP1, ZBTB20, PDE4D, EZR, TBC1D8, ROCK2, VCAN, ITGA6, RPS3, SMURF1, EEF2, CD55, PITPNC1, LAMA4, PGK1, LOC112694756, CAB39, PRELID2, PKM,
DSG2, PTPRR, RALGPS2, TPT1, CD59, HNRNPA2B1, USP34, KLF6, TPM3, SQSTM1, PARD3, MAP4K4, HMGA1, CAP1, TAOK3, CEACAM6, UACA, HDLBP, HERC4, CDCP1, FOXO1, BIRC6, OSMR, PRRC2C, MYOF
